Organism: Homo sapiens
Source: Enrichr library LINCS L1000 Chem Pert
Set type: genes differentially expressed after treatment with a drug or compound
Resource: https://clue.io/

Up-regulated or higher (26):
- ADSL (adenylosuccinate lyase)
- APMAP (adipocyte plasma membrane associated protein)
- APOBEC3G (apolipoprotein B mRNA editing enzyme catalytic subunit 3G)
- ARG2 (arginase 2)
- ARHGAP33 (Rho GTPase activating protein 33)
- ATP5MJ (ATP synthase membrane subunit j)
- BTN3A2 (butyrophilin subfamily 3 member A2)
- CACNA1I (calcium voltage-gated channel subunit alpha1 I)
- CCP110 (centriolar coiled-coil protein 110)
- CHD4 (chromodomain helicase DNA binding protein 4)
- EIF5A (eukaryotic translation initiation factor 5A)
- FTSJ1 (FtsJ RNA 2'-O-methyltransferase 1)
- GTF2E2 (general transcription factor IIE subunit 2)
- H2BC8 (H2B clustered histone 8)
- HADHA (hydroxyacyl-CoA dehydrogenase trifunctional multienzyme complex subunit alpha)
- HBB (hemoglobin subunit beta)
- HMOX1 (heme oxygenase 1)
- HUNK (hormonally up-regulated Neu-associated kinase)
- HUS1 (HUS1 checkpoint clamp component)
- KDM4A (lysine demethylase 4A)
- L1CAM (L1 cell adhesion molecule)
- MPP3 (MAGUK p55 scaffold protein 3)
- NOX4 (NADPH oxidase 4)
- NTRK2 (neurotrophic receptor tyrosine kinase 2)
- SYTL2 (synaptotagmin like 2)
- TBC1D1 (TBC1 domain family member 1)

Down-regulated or lower (37):
- ABCA4 (ATP binding cassette subfamily A member 4)
- ABCA5 (ATP binding cassette subfamily A member 5)
- ABCA6 (ATP binding cassette subfamily A member 6)
- APOC4 (apolipoprotein C4)
- ARHGAP11A (Rho GTPase activating protein 11A)
- ARHGAP25 (Rho GTPase activating protein 25)
- ARTN (artemin)
- ASGR2 (asialoglycoprotein receptor 2)
- ATAD2 (ATPase family AAA domain containing 2)
- AURKA (aurora kinase A)
- BCR (BCR activator of RhoGEF and GTPase)
- BLCAP (BLCAP apoptosis inducing factor)
- C2 (complement C2)
- CACNB1 (calcium voltage-gated channel auxiliary subunit beta 1)
- CALML4 (calmodulin like 4)
- CCL5 (C-C motif chemokine ligand 5)
- CCR9 (C-C motif chemokine receptor 9)
- CEP85 (centrosomal protein 85)
- CHMP6 (charged multivesicular body protein 6)
- CIB2 (calcium and integrin binding family member 2)
- COG7 (component of oligomeric golgi complex 7)
- DHRS7 (dehydrogenase/reductase 7)
- EHMT1 (euchromatic histone lysine methyltransferase 1)
- EIF4E2 (eukaryotic translation initiation factor 4E family member 2)
- FOSL1 (FOS like 1, AP-1 transcription factor subunit)
- GNA11 (G protein subunit alpha 11)
- GPRASP3 (G protein-coupled receptor associated sorting protein family member 3)
- IKBKB (inhibitor of nuclear factor kappa B kinase subunit beta)
- IKBKE (inhibitor of nuclear factor kappa B kinase subunit epsilon)
- MYL9 (myosin light chain 9)
- NREP (neuronal regeneration related protein)
- OXCT1 (3-oxoacid CoA-transferase 1)
- PTPN6 (protein tyrosine phosphatase non-receptor type 6)
- SH3BP5 (SH3 domain binding protein 5)
- SLC5A6 (solute carrier family 5 member 6)
- TIMM17B (translocase of inner mitochondrial membrane 17B)
- ZC2HC1C (zinc finger C2HC-type containing 1C)

Gene list: CPC013 ASC 24H-BRD-K05104363-10.0
